# K562 BMS-911543 10NM 24H

Organism: Homo sapiens
Source: Enrichr library Sciplex Drug Perturbation Signatures 2025
Set type: genes differentially expressed after treatment with a drug or compound
Resource: https://jaspar.elixir.no/

Up-regulated or higher (500):
HEATR1, LRP8, UNC13D, CENPU, RPL37, ANP32B, UBTF, DNAJC2, LOC112694756, PPIB, DAD1, RNF4, ST3GAL2, KLHL42, SPTBN2, ACTN4, RPL38, STX6, TM9SF4, SNX25, BRAT1, RAB11FIP1, SNX16, CD151, LPIN2,
PHACTR2, DHX34, HIRA, SND1, GON4L, INTS6L, TAOK3, DNAH8, MED13, RALGAPA2, TOX4, STAG2, RPL23A, MCAM, RRP1B, CD81, SFTPA2, TRIR, HCFC1, RHOG, MAPKAPK5, ARHGDIA, CAPZA1, TMC6, P4HA1,
PUM1, PAFAH1B1, TUBA1B, PPP1R10, TMCC1, WDR45B, PRKDC, MPHOSPH8, CDKAL1, USP15, MMS22L, ZNF718, THADA, DENND4A, DOCK9, MAST2, DOT1L, STIM2, TYW1B, MCM9, CERS6, PHKB, SEC63, BRD2, PRKCA,
ANAPC5, CTSC, PPP5C, XIAP, TMEM62, UGGT1, PRPF8, TRMT2B, RPN2, NUP214, YTHDF3, PPP1R12A, VHL, SLC38A1, MFSD2B, CLIC1, PCF11, AHI1, RPL12, CEP192, KIAA0319L, DKC1, LYRM4, MAGT1, PPP1R12B,
CARM1, TUBB6, YWHAE, EIF4G1, CPED1, ATRAID, UBB, SERTAD2, SEC24D, BLVRB, CCDC18, BMPR1A, TRPC4AP, GTPBP4, RPL32, NAA25, SLC25A19, TRAPPC8, ANKS6, VPS26A, MICU1, NUP188, MAPK6, FLNB, ZDHHC9,
SLC38A10, CDC42BPA, RPL7A, GALK2, TRUB2, CSDE1, FAM178B, PRPF40A, HEXD, ENO1, BBX, PRR12, KNOP1, SF1, STAT5B, DARS2, FAM222B, SUN1, RHOA, DMWD, ARID1A, DYNLL1, FBXL13, PCM1, NACC1,
CAND1, SLC37A4, CHCHD3, TSC22D4, URI1, VIM, RBBP6, RAPGEF1, SMC4, GNPDA1, TFR2, XPO6, XRCC6, HNRNPA2B1, N4BP2L2, FAM13B, DNAJB6, METTL9, KDM6A, RFC4, UBE2D2, RPL27A, INO80D, KDM2A, PLEC,
RINT1, GRID1, COG4, SET, TARS1, H1-10, NFKB1, CD320, FARSA, DCAF7, RPLP2, GAPDH, NFATC3, RPS20, PRAME, NOL4L, COPG1, KTN1, MCM7, SHPRH, ZNF445, TAF1, ACTG1, LAPTM4B, ATP13A3,
ADNP, SHQ1, UPF2, HDGF, IDH3B, RERG, NDUFV1, ARHGEF11, EIF3B, ASH1L, RILPL1, CBL, MARF1, ENPP3, RUNX1, TRIM33, MTCH2, TMEM245, UBE4A, HSPA5, PSMF1, DYNC1H1, SAMSN1, ASXL1, KMT2C,
STXBP5, CCAR1, ELP4, KDM4C, WWOX, RSRC2, JMJD1C, MPC2, MLEC, FAM13A, RARS2, FANCM, THOC5, NIBAN1, TCF3, RBPJ, SIRAL2, TTLL3, PSMD14, KPNB1, SPRED1, SMYD3, GFPT1, ENSA, IMMP2L,
SARS2, SNX29, EIF3E, GNL1, ANKRD11, ESF1, OLA1, NALF1, DNAJC9, CMC2, STK40, TOP2A, TSEN2, FANCA, ZNF655, VAPA, TNPO3, SLF1, NFYC, SEC31A, RPRD1A, TAF3, SFT2D1, TFCP2, PTOV1,
CNKSR3, TFB1M, RPS11, HACD3, MIPOL1, SLF2, DNAJC6, SERPINA2, AFMID, LYN, SLC71A2, DHX9, RPS2, TBC1D22A, COX5B, LMLN, PKM, MIER1, PPIL2, USO1, CCDC91, DHX15, RSRP1, ANKRD27, ANKMY1,
TUBGCP2, LONP2, AIRIM, RDX, NFIA, OAZ1, SERBP1, CKAP5, NMU, SDF2L1, PTP4A2, RPL19, CNTN5, PLD3, SIL1, POLE2, EIF2AK1, SORT1, GALNT11, DTL, TLK2, FOXRED1, LETM1, RSL24D1, ESR2,
STRN, GRB10, DNAJC21, THAP7, SBNO1, BTBD7, PRIM2, PHAF1, CLASRP, EIPR1, RBFOX2, DIDO1, MTDH, FAM168B, CDK12, IGF2BP2, MARCHF3, ANKRD17, GABRG3, TGFBR3, ITM2C, TIMP1, SAE1, TAF2, SRSF7,
PSMD13, DLGAP3, USP6NL, GPC5, TSC22D2, APOE, MIPEP, FNDC3B, FXYD5, YIPF5, RAD9A, ABCA3, PRKAR1B, ARHGAP6, STAT3, SFPQ, SLC3A2, TM9SF2, UBE2I, RPS3, PTGER3, NUP42, FAF1, KIF1B, LETMD1,
PCNT, SLC37A3, RPS29, GALNT10, SRMS, UBR4, MDK, SLC25A5, PARP1, BIRC6, PAFAH1B2, SCD, DNMT1, CHPT1, SETDB1, PIGU, GDI2, FNBP4, SART3, MLXIP, HMBOX1, KARS1, CARD11, GNGT1, COX8A,
RBMX, GLYR1, CAVIN1, ACBD6, RPLP1, RPL22, DCAF10, ZNHIT1, PSME4, CLDN15, PNISR, ALDH1A2, MARCHF7, HSPH1, ZMYND8, ZNF260, UBA6, ESYT2, LRIG1, IRF3, BTN3A3, ANK1, XYLB, POM121C, BAZ1B,
URB1, TMBIM6, UIMC1, LRCH3, NLRP1, MPHOSPH6, PPP4R2, E2F3, TMEM33, SF3B1, GAB2, TRIM44, DNM2, FBXW8, NUP153, TTBK2, SPG7, UBE2K, REV3L, SNRPA, PTGES3, OBSCN, PPP2CB, HIP1, PSMA1,
KANSL1, FLOT2, NCAPG2, LRRC61, KLHL5, MRPL14, ESYT1, EVI5, POLK, LCORL, SIN3A, CALR, SMAP2, MRPS18B, FAU, AKAP9, KCNH2, PSMB7, RPL15, RNF130, CCDC12, WASF2, SLC1A5, SEC14L3, IFT88,
PITRM1, ACACA, LIMS1, DSCAM, NSMCE2, DLG5, WDR25, PBRM1, PCMT1, PPME1, MIMS1, CCT4, ATG5, OGDH, ATP5F1B, OSBPL3, ATM, NKAP, JARID2, CDC27, PDLIM5, NBAS, CELF1, BUB1, TPI1

Down-regulated or lower (498):
METTL8, ITFG1, RBSN, XRCC4, ATAD2B, CFH, BRIP1, MAP3K4, KIF4A, ALPK1, SYNGAP1, UBR1, MOB3B, RAD51B, MED27, ZCCHC7, ABCB9, CBFA2T3, BCL2L1, NRDC, VWA8, MELK, SECISBP2L, MAP2K5, TAF4B,
SLC25A1, GABPB1, PIEZO1, VGLL4, VAC14, SZRD1, GSTP1, ARMC10, SCFD2, SCAP, MINDY2, SLC25A12, MACF1, TRIM56, NUP210, CLIP2, ADSS2, SH2B3, PNPT1, BRI3BP, NR2C1, RBM6, KNL1, HNRNPR, ELAPOR2,
CPSF3, XPR1, MTMR12, MPRIP, IPO7, STAT2, CCDC125, PXDN, AAK1, SMC5, GIPC1, SUMF1, SMC1A, RNGTT, ATXN7L1, CDC45, TOPBP1, GART, ZNF148, SPPL3, CDCP1, PIK3CB, GAPVD1, MEIOB, LNX1,
ERP44, ZNF292, CTBP2, MADD, DARS1, PRKCB, ST8SIA6, CREM, TENM1, KIF15, TNRC18, VAPB, STX3, PHKA2, UBE2E1, GOLPH3L, PCLAF, SUSD6, SOS1, CSE1L, TAPBP, ARID1B, EXOC2, ICA1, MCPH1,
NR2C2, SCAF8, CC2D1A, OSBPL9, ATF7IP2, HMGXB3, GCN1, PREPL, CLCN7, KIF20B, VPS13B, MYO18B, UBE3D, RCSD1, SPATC1L, TNPO1, TOMM70, KLHDC10, REEP3, SPATS2, NIPBL, COP1, NF1, MYB, DDX56,
AGAP1, RFX3, COMMD10, COMMD1, SUGP2, SAFB2, MYO1D, SMURF2, TMEM120B, SCAI, TTC7B, CDC37, BMP2K, FGF13, RFX7, RPS6KA3, ACLY, ESRRB, LBR, PPA1, CDK17, TMEM131, ZNF146, MAP3K5, GALNT2,
SIPA1L3, DNAAF9, CALU, ZC3H4, MTFR1, LINS1, ACSM3, CREB5, DHCR7, PRKAR2B, AIG1, GPN2, BLTP3B, SERF2, GYS1, KATNBL1, RPL30, RARS1, TASOR2, GATAD2B, ITPRID2, PCYT1A, GMPR, TRIM24, LTBP1,
RNF24, AUH, ANO10, SRRM1, PPP1CC, ABHD5, REPS1, ZNF207, GLE1, CMC4, MOB1B, ALG13, NCKAP1, QKI, EXOC4, SSBP3, IMMP1L, GFM1, CORO1B, STIM1, ENKUR, CDK6, FHOD1, KATNIP, PANK3,
SENP5, TAX1BP1, CCT2, RMND1, ARFGEF1, UTRN, CMTM4, RAB1A, CALN1, PHF14, DLK1, NCLN, SSRP1, ZEB2, RABGAP1L, EIF2A, PDSS1, SLC16A1, PPTC7, KSR1, RBM19, PLEKHA8, SLC6A6, NLK, EPHB6,
ZFPM1, ADARB1, RPL35, MTREX, MTF2, MFGE8, DPY19L3, CTCF, PIK3R4, TEC, GNG5, NR3C1, TBC1D14, NR6A1, XRN1, TADA2A, EDARADD, TBL1X, NT5C2, CELF2, WSB2, PRELID2, UBR3, AVL9, UGGT2,
EIF5B, CD53, MAP4, PPP2R5C, CREB3L2, HOMER1, RERE, ACOT7, FOXK2, SRPK1, SLC7A11, CREBBP, PACS1, ASPM, NUFIP2, DGCR2, TFRC, PPFIA1, RAPGEF2, VPS13D, KCMF1, USP7, KRT18, GCC2, CCSER2,
SUPT3H, AKR1A1, COG5, WDR36, HMGCR, SSR3, PHTF2, PDIA6, SFMBT2, FAF2, SZT2, ZNRF3, SEL1L, MAPK1, TIAM2, SRSF10, LRP12, PFKP, PCSK6, RORA, RTN3, EGLN1, PRRC2B, PHTF1, UBE2L3,
ASH2L, TOP2B, MYO3B, LARP4, CDC25C, ODR4, TAOK1, CCM2, TRAF3, RFX2, ST7L, ADGRB3, RHOT1, MYCBP2, PTK2, EPB41, PI4KA, NDFIP1, MBD4, ARL15, SCG3, MRTFB, QRICH1, THRAP3, CNTNAP2,
LRP10, CASK, TIMM23, CEP170, EYS, DHX37, EXT1, RHBDD2, SPTBN1, ANTXR2, DDX17, GSK3B, CHD4, SETD5, CFAP20DC, ABL1, RHOH, DIP2B, PLCD1, VWDE, EIF2S3, MBTD1, ETFA, CENPO, KPNA2,
DDX10, MSI2, MNAT1, GATD1, MYO19, ACAP2, NGLY1, MRPS31, UBE2H, G3BP1, TXNL1, ERCC6L2, NFAT5, GABRA3, MDN1, SON, MBNL1, FGGY, TRAPPC12, MBNL2, NEDD4L, CNOT10, SS18, CDK5RAP2, ZBTB35,
HSP90AA1, ZNF326, PHF21A, ANKRD13C, DDX39B, SYNCRIP, SYK, LAPTM5, FDFT1, COPE, PSMD5, BCR, CHD6, KDM5B, RHEB, YARS1, SETX, TENT4B, TAF15, TAGLN2, MZT2B, FASTKD1, CAPZB, SKA2, NFX1,
MEIS2, PFKFB3, SENP2, TMEM135, TNRC6A, TNRC6B, CLCN5, R3HDM2, QSER1, SUCO, POU2F1, SKIC3, RABEP2, KCNAB2, RTN4, ZNF83, TBCE, PHF12, RPS19, SH3GLB1, SPOPL, HUWE1, ABL2, ZNF804A, SREBF1,
CCT3, PLCL1, MAP3K2, PABPC1, TELO2, SLC25A37, CLASP2, SETD2, SSH2, ZBTB11, SCLT1, TFF1, CUX1, ANKRD13A, DDX46, MAVS, TAF12, WWC2, CCDC88A, GALNT1, CFAP251, BRAF, RCC1, EPRS1, PIP5K1B,
SCYL2, DLG1, VTI1A, BCAT1, CDYL, FYCO1, TNIK, SNAP29, TLE5, ASCC3, VKORC1L1, ZFPM2, ZNF609, TMEM168, MKLN1, SEPTIN9, AP2B1, CPPED1, TPST2, KRT8, LRRFIP1, STAU1, TCF12, NUP54, PLEKHB2,
GTF3C2, LNPK, BAZ2A, KCNMB3, TPR, SIK3, ARL8B, ATP13A2, ITGB1, ELAVL1, ATP6V1H, LRP5, SBF2, RC3H1, IQGAP1, USP32, CORO1C, GFM2, RPLP0, PPP3CC, GFOD1, GALNT5, RBM15
